SETDB1 KO MOUSE GSE40296 CREEDSID GENE 31 DOWN
Mus musculus (genes given as human orthologs), ChEA3 benchmark signatures

Content: genes that go down after a single transcription factor is knocked out, knocked down or overexpressed (GEO study)

Genes (287):
IDH1, SOBP, FNBP1L, UCHL1, PPP2R2B, CELF5, YBX1, ARL6IP5, LMO3, TBCB, FASN, TENM4, STX7, YBX3, TTC28, CTNND2, DYNC1I1, LAMTOR1, RPL38, CSRP2, DYNLRB1, EZH2, ACTB, H4C3, TUBA1A,
NRN1, RAC1, CYRIA, ATP6V0D1, COXFA4, NCKAP1, RYBP, MCTS1, SRSF5, TRIM28, PPIA, CTBP1, LSM3, PRDX2, RPSA, RPS7, DDAH1, SYBU, MPPED2, HSBP1, PSMD14, UBE2QL1, GABARAP, IDI1, RPL23A,
MKI67, CKS2, RRM2, CHCHD2, NSG2, ZBTB18, TAF9, AKR1A1, HSP90AB1, KIF26A, STMN1, SCG5, PPP4C, NEDD8, ABRACL, PTGES3, AHCY, MT2A, RPL6, MEF2C, CMAS, CD24, COX6A1, ATP5F1A, PTBP2,
MALAT1, ATP5F1E, U2AF1, SRSF9, ANK3, ATP5PF, UBL3, NDUFS6, NDUFB4, UBE2V1, SMARCA4, TPT1, NSFL1C, DYNC1H1, SDHB, SNRPB, HIVEP2, CLSTN2, CALM2, RANBP1, MAP1B, ATP5MF, EIF4A2, WDR7, STMN3,
RBM3, FDFT1, PTMA, EFNB2, SLA, LDB2, COPS9, NDN, JPT1, MPPED1, RBMXL1, ATP5PD, ABR, CRMP1, RPL4, ENC1, AUTS2, EHBP1, NDRG4, TMSB4X, TRIM2, RELN, C1QBP, RPLP1, DLGAP4,
NBEA, NOP10, SOX4, ADSS2, RPL28, MTURN, HMGN1, NAP1L5, TLE4, FEZ1, NDUFA2, HPRT1, HMGB1, BCL11B, RPS15, ZIC1, H3-3A, KCTD12, COX6B1, FEZF2, SLC25A5, KDM1A, TUBB3, ALCAM, CTBP2,
PODXL2, TMSB10, TMEM50B, DNER, HMGN3, YTHDF2, DPY19L1, SRSF4, H2BC27P, ATP5MK, RPLP2, GAS5, GRIA2, SNAP47, CCT4, SNRPG, ARL3, PTPRF, ERH, PDCD5, DYNLL1, GDI2, TTC3, NUDT3, PCBP2,
TAGLN3, NCKAP5, PTTG1, DEK, MRPL57, SORL1, LRATD2, WASF1, PPM1E, FAT3, TSEN34, TUSC3, NFIA, UBA52, MORF4L1, TBR1, RPS4X, PRKAR2B, XIST, LSM4, VIM, VDAC3, ADAMTS3, BASP1, TSLIG3B,
UBE2C, SPARCL1, RPL27A, SNRNP27, CALM1, ACAT1, CENPV, BEX3, KPNA2, PPP1CA, RPL7A, RPS6, ACAT2, BEX2, EMX2, CDH4, EEF1A1, GAS1, HIGD2A, PPDPF, YWHAE, DAP3, INA, PCNA, BCL11A,
UQCR11, UQCRC1, RPL22, EOMES, BUD31, EEF1G, TSPYL4, COX7A2, YAF2, MN1, HNRNPC, NEDD4, BANF1, CCND2, NFIB, GRAMD1A, FGFBP3, FLRT3, GAP43, SATB2, CDKN1B, AP3S1, PCBP1, FMNL2, NME2,
HNRNPA0, NDUFB7, RBFOX1, FABP7, MRPS17, NDUFS3, EID1, STK25, HSPA8, SWI5, CKS1B, EIF3F, ACTG1, LPL, TUBA1B, MIDN, MRFAP1, CKB, PICALM, MDK, APLP1, UQCRH, PSMD6, MTCH1, MAPT,
EIF1B, PHF5A, NIN, NFIX, CLMP, VCP, SEPTIN5, ISLR2, DAB1, RPL26, GNG3, ANAPC5
